Organism: Homo sapiens
Source: Harmonizome dataset CM4AI KOLF21J CRISPRi Gene Perturbation Atlas
Set type: gene perturbation
Association: gene-gene perturbation associations by differential expression of gene A following perturbation of gene B
Measurement: gene expression by RNA-seq

Increased expression (200):
LAPTM5, SERPINE1, PEAR1, P4HA3, CLEC19A, UMOD, OR2AG1, GHRL, PAX9, GFAP, HES5, TM4SF1, PKP1, TMEM225, SELPLG, CSRP3, HTR6, ASB15, TREM2, CTRC, TSGA13, GAK, OLIG2, LILRB5, COL8A1,
SENP6, MS4A15, CRH, TTLL8, APOBR, KYNU, S100A2, S100A7, C1GALT1C1L, BSX, PMF1, FAM221B, ORAI1, SSTR5, TAS2R1, GYPB, MYOM2, TRIM77, TCAF2, SPRR1B, FMN2, FAM216B, DRC8, GPR35, SPEM1,
SPATA31C1, MLN, CEACAM8, ABCC12, WDR64, TMEM40, ARL14EPL, ZNF726, ZNF728, NFIX, CIMIP3, CFAP97D2, SMIM35, TEX55, H2BW1, SPDYE9, DIPK1C, RNF227, VSIR, GATA2, OSTN, PRDM7, ARL5C, GGTLC1, DMP1,
KLHL30, TOLLIP, ATP13A5, CES1, NTRK2, XPNPEP2, PANX3, MAG, ANXA10, SYT15, CCDC42, ROPN1, GSC, CLDN22, SLC9A3, RUNX3, TLR7, HCN1, FAM90A12, TAS2R19, NGB, PABPC4L, CRYBB2, CLRN1, CYSLTR1,
RTBDN, MAP3K19, GOLGA6B, F2RL2, TPSB2, UBQLNL, POLD4, ACBD5, MBOAT7, TP53AIP1, PCDHGB4, TMEM101, APLNR, TCEA3, SLC13A1, CDC20B, AKNAD1, TCP11X2, MOG, CFAP126, RBBP8NL, GPR142, CSNK1G1, LAMB3, CNR2,
CNGB1, GOLGA8T, NT5C1A, GSTA1, RSPH10B, APBB1IP, KCNN3, PATE4, COL6A5, FBXO40, FGB, ARL13A, TPPP3, PHOX2A, PLA2G4E, PTGS1, NLRP3, STOML3, CLN8, SHISA3, ANXA8, PADI4, RAB28, TEX35, NLRP1,
MROH2A, VPREB3, MRC1, SPACA4, ALDH8A1, FGF7, PRSS22, FAM81B, EBI3, PRG2, MRGPRX3, ABCD3, PTCRA, MAEL, PRR15L, DBX2, ATXN10, NTSR2, CALML5, HMOX2, CHRM4, FADS6, CLCA2, GCM1, TMEM86A,
GPBAR1, ASAH2, CCNB1IP1, MAD2L1, TMEM68, RHOQ, HMGXB3, TP53I13, TGFB3, TNMD, CCDC34, COX7B, RSU1, STRA6, PRPF31, CCT3, RAPGEF3, MYBL1, SLC25A32, ACAP2, USP9X, TPRN, PLA2G7, IFT88, KLHDC9

Decreased expression (82):
EXOC1L, MCF2L, SEC23IP, ZBTB5, ZNF492, SLC26A8, SCN2B, SLC4A9, SLC25A44, IFT25, ARHGAP36, OLIG3, CEP295NL, TNFSF13, CORO1A, C11orf86, EIF4G1, HNF4G, TAS2R31, INSYN1, TMEM269, UNC93A, AANAT, RPS8, SEPHS1,
XKR3, PAF1, TAF1A, SLC22A8, CDC42BPG, NPFF, PAK1IP1, KCNAB3, EDAR, TMEM229A, SLC28A2, GPAT2, ERGIC2, SOWAHD, GRIN1, ISL1, WFDC1, MFSD11, EMP1, IL11, P2RX2, GTF2A1L, PCDHA11, TMEM178B, CHIC1,
MSMP, CFP, MB, GOLGA8H, NIM1K, NSUN2, CDC42SE1, GLRA1, TCF12, PRDX1, DDX4, DHRS3, POU3F2, SLC10A6, AGR2, DDX1, KPNA1, SLC35F3, MAP6D1, PDZRN3, APP, LSM1, USH1C, RASA4B, YWHAH,
TOR1AIP2, ARHGEF25, NXF1, NUDT16L1, CHPT1, EEF1AKMT4, INO80C

Gene list: JDP2
Jun dimerization protein 2.  (NCBI Entrez Gene Database, 122953)
